17beta-estradiol_mouse_prostate gland_GSE36630_ligand:126
Mus musculus, Enrichr library Ligand Perturbations from GEO

Study: GSE36630
Set type: genes differentially expressed after treatment with a ligand
Resource: http://www.ncbi.nlm.nih.gov/geo/

Up-regulated or higher (326):
Ccdc198 Cfap95 Ndufb11b 1700031F05Rik 1810009J06Rik Rbis 2010109A12Rik Gpr15lg Sult2a8 Armh4 4930433I11Rik H2al3 Brd8dc 4933436I01Rik Tasl 8030474K03Rik A530064D06RIK Pramel52-ps Aadacl2 Abca16 Acaa1b Adh6b Adtrp Akr1c14 Alox8
Angpt2 Aox3 Apcs Arhgef3 Arhgef6 Art2b Asz1 Atp1a4 Atp8b4 B330016D10Rik BC040756 Bex1 Bglap3 Bmp15 Bnip3 Btbd3 C1s1 Cadps2 Ca12 Ccdc27 Ccdc81 Ccin Cckbr Ccl2 Ccl7
Ccnb1 Ccnb2 Cd34 Ceacam18 Ceacam19 Cenpp Ch25h Chil3 Chil5 Chrnb2 Cib3 Ckap2 Ckmt1 Clca1 Clca2 Crygc Cryz Ctla2a Cyp27b1 D130046C19Rik Dach2 Dand5 Dcpp2 Ddx25 Defb35
Defb4 Depdc1a Dkk2 Dmac2 Dnah7b Dnajc5g Ecscr Efcab11 Egln3 Eno1 Epyc Fam162a Fam229b Fgf7 Flg2 Folh1 Fpr1 Frem1 Frmd3 Gal Gal3st4 Galntl5 Gc Glp1r Mug7-ps
Gm10398 Gm10551 Msantd5f6 Krtap31-3 Gm12271 Zfp980 Gm16498 Gm16500 Gm2027 Tcstv2c Duxf4 Gm5591 Prss1l Gm5919 Gm6878 Gm8884 Muc21 Gnat2 Gpr165 Greb1 Grp Grpr Gzmd H2ac4 H2bc1
H2bc4 Hand2 Hapln1 Higd1a Hoxb8 Hpd Hsd3b6 Ifna1 Ifna13 Ifna4 Ifnb1 Igkv10-96 Impg1 Kbtbd8 Kcna4 Kcnj15 Kctd7 Keg1 Kif15 Kif2c Kl Klk14 Klk1b11 Klk1b8 Kng2
Krt16 Krtap1-5 Krtap10-10 Lce1c Lcmt2 Lgals2 Lrg1 Lrrc25 Lrrc55 Magea6 Mansc1 Matn1 Mgarp Mir124a-2 Mir216a Mir379 Mir497 Mir7-2 Mir9-1 Mir9-3 Mir93 Mirlet7i Mme Mmp3 Mmp9
Ifi211 Mptx1 Mrgpra6 Mrgprx2 Myo16 Ncr1 Ndrg2 Nfkbia Nms Npy1r Npy4r Nr3c2 Or8k16 Or8k31 Or8k33 Or5t15 Or8h7 Or5t16 Or5aq1 Or5w1 Or12e13 Or14j4 Or5l14 Or9m1b Or4c31
Or10al5 Or4f61 Or4d11 Or5an9 Or5b107 Or8a1 Or5h24-ps1 Or13c25 Or14a256 Or14a258 Or4b1d Or1e1c Or5p50 Or5p61 Or5p70 Or5p81 Or13a19 Or52m1 Or52s6 Or51b6b Or51a43 Or52e18 Or52a5b Or2ag18 Or6c8b
Or6c66 Or9r3 Or7g18 Or7g29 Or7g31 Or8b46 Or2i1 Or10d4 P4ha2 Pah Pcdhb7 Pgr Phgr1 Pi15 Plin4 Pnmt Pou5f1 Ppfia2 Flicr Prelid2 Prl2c1 Prl8a9 Procr Prokr2 Prss30
Prxl2a Ifi213 Rad51b Rag1 Rag2 Rdh16 Rdh19 Rdh9 Retnlb Rgs4 Rnf133 Rtp2 Rwdd2b Rxfp2 S100a14 Saa3 Sap30l Sbpl Selenbp2 Serpina1f Serpina3h Serpina3n Serpinb1a Sh2d1b1 Slc2a1
Slc2a5 Slc5a7 Slc6a15 Snord37 Snord61 Snord68 Snrnp27 Snrpf Spag5 Spata31d1a Spata45 Sphkap Spock3 Sprr1a Sprr2k Srd5a2 St6gal2 Steap1 Svs3a Taar5 Taar7e Tas2r144 Tcl1b5 Tdo2 Tex24
Tmem45a Tmem92 Tpbpa Treh Trim75 Trpc6 Ube2c Uox Vcam1 Vegfd Vmn1r174 Vmn1r193 Vmn1r48 Vmn2r109 Vmn2r86 Wfdc8 Zbtb8b Zfp352 Zfp438 Zfp456 Zfp773 Zfp85 Zfp951 Zkscan4 Zmat4
Zscan29

Down-regulated or lower (274):
Rnu5g, Glrx3, Semg1, Krtap6-7, Cxcl15, Cyp2a22, Tac2, Mir101a, Cimap3, Gmnc, Cntfr, Or52n2, Adgre1, Or7a41, 9630028B13Rik, Zfp804b, Mir128-2, Or14a260, 4930449I24Rik, Zswim5, Mir376c, Myoc, Gm21276, Gjd4, Or10g6,
Atf3, Slc51b, Tigd3, Or7e166, Klrc1, Crygf, Krtap3-3, Csprs, Fgf18, Vmn1r226, Zfp607a, Pcdhb10, 4930402K13Rik, Gm12830, Saa2, Zscan30, Elmo1, Snora19, Teddm3, Mir365-2, Mir344, Vmn1r201, Itga9, Adam4, Or4b1c,
Ifnab, Gm5150, Gpr50, Irak1bp1, Ccdc157, Pou5f1-rs4, BC023105, Zscan22, Mir15b, Mest, Eln, Or6c2b, Sim1, Wdr17, BC002059, Or5w19, Or5p58, Ly86, Or2d2b, Zfp268, Rbmy, Or4b12, 2200002J24Rik, Gria4, Gm10048,
Fate1, Ccdc22, Or10q12, Ifi208, Casr, Or4f14d, Prm3, Uqcc6, Fgf14, Fam243, Or7g20, Mup6, Drc10, Bspry, 4930447C04Rik, Ifna16, Ces1a, Or10q1, Sec11c, Vmn2r22, Trf, 1700018F24Rik, Epx, Fcrl2, Lce1b,
Lce3a, Csta2, Or4x11, Slc34a2, AY036118, Gphb5, Gm8587, Or1ad6, Tnnt3, Eci3, Bicra, Dcpp3, Or4c112, Erich3, Zfp708, Rasd2, Cypt2, Sftpc, Enthd1, Zdhhc23, Prss39, Gbp9, Gm5592, Pcdhb2, Cryba1,
Snord82, Vmn1r237, Mir26a-1, Tmem130, Cytip, Khdc1a, Robo3, Or5p80, Or10u3, Krt31, Degs1l, Or5al1, Vpreb1a, Pamr1, Adgrf2, Clec4a4, 4930515G13Rik, Or52ac1, Or2h1b, Nudt11, Tagln3, Lrrc4c, Tprg1, Nanos1, Gm10484,
Snord3b4, Mettl21c, Mir124a-3, Capn6, Acsm1, Gm10509, Or2k2, Ostn, Krtap24-1, Dleu2, Or2y12, Alox12, Gm5709, Mir376b, C1qc, C1qb, Usp17ld, Zfy1, Ctsll3, Plppr1, Or8g4, Zfp534, Or8d6, Slc26a7, 2310057J18Rik,
Mir301b, Immp1l, Serpina1c, Minar2, Tktl1, Vmn2r6, Rnf125, Vmn1r194, Or5al7, Gpr82, Catip, Kcnj14, BC089597, Psg18, Lgi2, Rad51c, Mir31, Il33, Epcip, 2310007H11Rik, Exd1, BC053393, Lce3b, Dsg1c, Cdh10,
Inhbc, L1td1, BC080695, Or51q1c, Csf1r, B230319C09Rik, Slc24a1, Spmip5, Or8k23, Or5an1b, Whr1, 6030498E09Rik, Cstdc4, Or8g52, Defb5, Meiob, Mir376a, Nphs1, Mir17, Or52p1, Or52u1, Gm57858, Cyp4a31, Gm5800, Or14c40,
Spink5, Or1j15, Or5o1, Zfp954, Vmn2r66, Abcb11, Or10ad1c, Ugt2b5, Zfp874b, Or11g27, Mir421, Prop1, 4921509C19Rik, Six3os1, Klhl3, Ms4a6d, Mir339, Vmn2r112, Sprr2b, Cdca7, Or5b113, Zfp949, Hpgds, Mogat1, Or11h23,
Or7c74, Ocm, 4930583K01Rik, Mir449c, Slc5a1, Trgv4, LOC637260, Gvin2, Or1j13, H2ac6, Apoe, Or11i1, Thoc2l, Retnla, Mir29a, Skint11, Hoxb13, Or1e29, Mrgpre, Tmem178b, Mir195a, Dgkk, Tmem107, 4930433N12Rik
